Gene list: ACSS3
Species: Homo sapiens
Database: Harmonizome dataset CM4AI KOLF21J CRISPRi Gene Perturbation Atlas
Description: acyl-CoA synthetase short-chain family member 3.  (NCBI Entrez Gene Database, 79611)
Set type: gene perturbation
Association: gene-gene perturbation associations by differential expression of gene A following perturbation of gene B
Measurement: gene expression by RNA-seq

Increased expression (231):
SLC5A1, LRRC56, HBA1, KCNJ5, PAX6, SIGLEC9, GDNF, TLX2, GYPB, LYZL6, TMEM100, PERM1, GJA10, FGD2, ROBO4, CELF3, IL22RA1, TMEM176B, TNNI1, TNNI2, NCF1, OR10A4, SLC9C2, RFPL3, C11orf87,
CLCN1, RNF39, SLC10A6, TLDC2, PCDHGA11, KRTAP4-9, CTAG2, MEIG1, FXYD4, MRC1, PGBD2, CAPS, FAM221B, MS4A18, MROH2B, PSCA, MAGED4, S100A9, SPINK14, LRRC61, IL2RB, MMRN2, SPATA31F1, TCERG1L, ELOVL3,
SPATA31C2, PKD2L1, CEACAM8, LELP1, MTFP1, WDR64, MIOX, GPR35, CRYBG1, PPP1R2B, SPEGNB, IRF2-DT, H4C14, PEAK3, SEPTIN12, MAJIN, H2BC3, VXN, CLXN, ZNF441, GATA3, SDR16C5, IRF8, PCDHB12, PCDHB14,
ACTL10, FAM153A, MCEMP1, PRLHR, CD274, LY86, HPR, OR2J1, NHLRC4, DYNAP, DLK1, IL16, FGFBP1, SAMD11, BLNK, C6, OR2L2, PGC, SRMS, CATIP, HSD17B13, OTOP2, CEBPE, LHX2, HSD11B1,
LGALS14, CCDC154, NKX6-1, GLDN, ALOXE3, GAL3ST2, POU4F1, DUSP26, NGB, PLA2G2A, OR3A3, PRH2, SYNE3, KLHL6, PROK1, ILDR2, RBM24, RASGRP3, CCDC185, RANBP3L, COX6A2, CREG2, TMPRSS3, NCKAP5L, TDRD10,
VAV1, DLX5, NR5A1, BTNL3, IP6K3, TCF21, PRND, MAEL, PLGLB2, SP100, THEM5, ART1, GALNT15, LRRC74A, SYT5, PATE2, NAT16, RAD1, LRRC24, CCNO, ACKR3, LAMB3, HAMP, EOMES, ESPNL,
NRGN, ANXA1, DHRS7C, EBF3, CHP2, SLCO1C1, NTSR2, AQP1, EIF2AK4, DNAAF19, PDZRN4, TFPI2, SLC16A6, SCLY, USP50, PSORS1C2, ITGAL, ASPN, GABRE, SP140L, NRL, IQGAP1, NHLH2, MKRN1, ACAT2,
CCNQ, PPM1N, MED30, GTF3C3, ING4, LOXL1, DMXL2, TMEM183A, MLLT11, COL11A2, NUFIP2, IL17RA, ELAVL2, GNRHR, SERPINE1, USP32, MEGF10, MTMR1, MBLAC1, FSTL4, TMEM191C, OR2A42, POLR3H, VWF, RGPD3,
MSRB3, TSG101, CCDC141, TRIO, HLCS, SFT2D1, PTPN5, GCSH, ADAM23, TMTC4, LRRC4C, MYDGF, BTN3A2, TNFRSF12A, NOC2L, LPCAT1, NAB2, E2F8, SYTL2, MAPK8, RAPGEF1, CUTA, SPRY2, CNNM3, NOS1,
KIFC3, KDM7A, SLC33A2, ODC1, QDPR, BCL11B

Decreased expression (102):
EPHA3, CPZ, EXOC8, NAT2, GIPR, C1orf167, LAMC2, TTBK1, ADGRA2, NARF, PPP2R5E, JMJD6, SETD3, EXTL1, B3GNT9, GDPD3, PRSS55, HLA-DPA1, HES2, PADI3, GPRC5A, ZBTB16, MYEOV, ITGBL1, GRIN1,
PRB3, DRD2, RUNX3, GPD1, SSTR5, PNLIPRP2, FPR3, CNTN6, GPAT3, ACSS3, ZDHHC16, SMC1B, MDGA1, TNFAIP2, PTPMT1, GLI1, SSTR2, KLHL25, TRIM5, EDARADD, NPIPB12, ZNF704, ENO3, S1PR1, ADORA1,
RILPL2, RASL10B, DNAJA3, KALRN, IL13RA1, OSCAR, NPIPA6, FAM186B, GABRA2, EFCAB8, MTFR1, TSGA10, SPIN1, ZFAT, CTU2, STPG1, RIPOR2, CCDC85A, CNTN2, KCNE3, KIN, PYDC1, C3orf52, TTF1, TYRO3,
LARP1, USP44, NOSTRIN, SRGAP2C, SPEF1, SMIM47, ALPL, SIRAL1, IFT80, UBC, COL17A1, CACUL1, NT5C3B, SSH3, REXO2, GLRA2, SHISA2, TAX1BP3, ATP6V0E1, GGA1, BUD13, NOL9, NOC3L, GMNN, PCGF5,
BICDL2, PARVB
